Organism: Homo sapiens
Source: Harmonizome dataset Tahoe Therapeutics Tahoe 100M Perturbation Atlas
Set type: drug perturbation
Association: gene-drug perturbation associations by differential expression of gene following drug perturbation
Measurement: gene expression by RNA-seq

Increased expression (100):
SCD, ANXA1, FTL, HSP90AA1, EEF2, HSP90AB1, PEG10, NLGN1, EZR, HSPD1, SLC7A11, CALR, ZSWIM6, HSPA8, ALDH1A1, AKAP12, KDM2A, BIRC3, HSPA5, SF3B2, HSPB1, ROBO2, ERO1A, ZNF638, DST,
MBD5, CCN2, RLF, HERC4, USP53, TBC1D5, HSPA9, HNRNPU, FMNL2, TOP2A, FTH1, NOLC1, PDK4, BCL6, MLLT10, WWOX, PDIA3, FXR1, TGM2, H1-0, PGK1, EIF4B, SLC38A1, NAP1L4, SPTBN1,
TNFRSF10D, EPRS1, SYNE2, POTEF, HELZ, FUS, CNOT1, CEP192, IGF2BP3, MDM2, EEF1G, MATR3, PTGES3, RAD51B, TRA2A, CCDC88A, ABCF1, WNK1, HNRNPR, ARHGAP35, ITCH, SNCA, PCDH9, ETV6, SYT1,
PFN1, TNRC6A, LRBA, BPTF, SOD1, FDPS, ALCAM, DNAJA1, MKLN1, RBM6, SFTPA2, EPB41L2, SRRM2, ZNF292, PITPNC1, VIM, PPP1R21, ENAH, ENO1, TAOK1, SLC2A3, TMTC2, BRCA1, ZCCHC7, FOXM1

Decreased expression (100):
- PDE4D (phosphodiesterase 4D)
- ANKRD12 (ankyrin repeat domain 12)
- SMURF2 (SMAD specific E3 ubiquitin protein ligase 2)
- AREG (amphiregulin)
- STARD4 (StAR related lipid transfer domain containing 4)
- TMSB10 (thymosin beta 10)
- MYL12B (myosin light chain 12B)
- MMP12 (matrix metallopeptidase 12)
- ITGB1 (integrin subunit beta 1)
- SLC38A2 (solute carrier family 38 member 2)
- BCHE (butyrylcholinesterase)
- MTAP (methylthioadenosine phosphorylase)
- TPT1 (tumor protein, translationally-controlled 1)
- JMJD1C (jumonji domain containing 1C)
- NABP1 (nucleic acid binding protein 1)
- NAP1L1 (nucleosome assembly protein 1 like 1)
- ATP5F1B (ATP synthase F1 subunit beta)
- RTN4 (reticulon 4)
- RAB7A (RAB7A, member RAS oncogene family)
- RPS21 (ribosomal protein S21)
- RPL35A (ribosomal protein L35a)
- TMEM41B (transmembrane protein 41B)
- SEMA3A (semaphorin 3A)
- ZNF804A (zinc finger protein 804A)
- CDK17 (cyclin dependent kinase 17)
- ASPH (aspartate beta-hydroxylase)
- RPS24 (ribosomal protein S24)
- VCL (vinculin)
- ERRFI1 (ERBB receptor feedback inhibitor 1)
- ADGRG6 (adhesion G protein-coupled receptor G6)
- IFIH1 (interferon induced with helicase C domain 1)
- MYL12A (myosin light chain 12A)
- RASAL2 (RAS protein activator like 2)
- CLTC (clathrin heavy chain)
- LRRTM4 (leucine rich repeat transmembrane neuronal 4)
- RB1CC1 (RB1 inducible coiled-coil 1)
- RPL26 (ribosomal protein L26)
- RPS12 (ribosomal protein S12)
- ANKUB1 (ankyrin repeat and ubiquitin domain containing 1)
- DDX5 (DEAD-box helicase 5)
- RPL9 (ribosomal protein L9)
- ZNF217 (zinc finger protein 217)
- DLC1 (DLC1 Rho GTPase activating protein)
- RPL37A (ribosomal protein L37a)
- TM4SF1 (transmembrane 4 L six family member 1)
- PHF14 (PHD finger protein 14)
- LRPPRC (leucine rich pentatricopeptide repeat containing)
- RBM25 (RNA binding motif protein 25)
- PDGFC (platelet derived growth factor C)
- DPYD (dihydropyrimidine dehydrogenase)
- ACTR2 (actin related protein 2)
- TUBA1C (tubulin alpha 1c)
- RPS23 (ribosomal protein S23)
- BIRC2 (baculoviral IAP repeat containing 2)
- SERPINB2 (serpin family B member 2)
- TAS2R14 (taste 2 receptor member 14)
- RNF13 (ring finger protein 13)
- MYPN (myopalladin)
- RPL37 (ribosomal protein L37)
- RPS27A (ribosomal protein S27a)
- RAB10 (RAB10, member RAS oncogene family)
- CMSS1 (cms1 ribosomal small subunit homolog)
- DCBLD2 (discoidin, CUB and LCCL domain containing 2)
- KPNA4 (karyopherin subunit alpha 4)
- PTMA (prothymosin alpha)
- NPC1 (NPC intracellular cholesterol transporter 1)
- KRR1 (KRR1 small subunit processome component)
- CELF2 (CUGBP Elav-like family member 2)
- RIMKLB (ribosomal modification protein rimK like family member B)
- RPL19 (ribosomal protein L19)
- RPLP0 (ribosomal protein lateral stalk subunit P0)
- RAP1B (RAP1B, member of RAS oncogene family)
- RSF1 (remodeling and spacing factor 1)
- TFPI (tissue factor pathway inhibitor)
- RPL11 (ribosomal protein L11)
- UBE2D2 (ubiquitin conjugating enzyme E2 D2)
- RNF128 (ring finger protein 128)
- NDUFV2 (NADH:ubiquinone oxidoreductase core subunit V2)
- RPL34 (ribosomal protein L34)
- RPS13 (ribosomal protein S13)
- CCNL1 (cyclin L1)
- YAP1 (Yes1 associated transcriptional regulator)
- ZMYM2 (zinc finger MYM-type containing 2)
- RANBP17 (RAN binding protein 17)
- TNPO1 (transportin 1)
- KDM5A (lysine demethylase 5A)
- CEP95 (centrosomal protein 95)
- PPM1G (protein phosphatase, Mg2+/Mn2+ dependent 1G)
- NKTR (natural killer cell triggering receptor)
- PCNX4 (pecanex 4)
- RPL23 (ribosomal protein L23)
- NR5A2 (nuclear receptor subfamily 5 group A member 2)
- TNFRSF10B (TNF receptor superfamily member 10b)
- TGIF1 (TGFB induced factor homeobox 1)
- USP14 (ubiquitin specific peptidase 14)
- ETV5 (ETS variant transcription factor 5)
- RPLP2 (ribosomal protein lateral stalk subunit P2)
- CRY1 (cryptochrome circadian regulator 1)
- MBTD1 (mbt domain containing 1)
- MAP1B (microtubule associated protein 1B)

Gene set: Megestrol_A-427
Megestrol perturbation in A-427 cell line (Tahoe Therapeutics)
